Hijacking Machinery Oncogenes Leukaemia GSE90715 2
Homo sapiens, Enrichr library RNAseq Automatic GEO Signatures Human

Study: GSE90715
Set type: genes differentially expressed between conditions of a GEO RNA-seq study

Up-regulated or higher (250):
GPR18, PFKFB3, NDRG1, ZNF25, TLE4, KDM5A, BTG2, LEF1, DPF3, ANKIB1, EGLN1, CHD2, REEP3, MORF4L1, STARD5, SIGLEC6, ABHD17AP1, TSPOAP1, TRBV12-3, SMPD1, CD2, AFF2, TTC39B, CADM2, IL16,
DENND5A, PIK3IP1, HLA-B, ST3GAL1, LDHA, CLSTN3, AK4, GPR174, PCMTD1, PLXNB1, RFX3, GNS, MOB3A, TOX, COTL1, LPP, PCGF3, FHIP2A, PXDN, PLAC8, ZNF160, PKIA, DCP2, CBLB, BCL7A,
ETNK1, ZNF292, KRT1, KLF10, SLC2A1, PNRC1, SLC30A7, PFKFB4, ANKZF1, MVP, PDK1, PTTG1IP, ABLIM1, TRAV8-4, DENND4C, PGK1, BIRC2, SHISA2, ATP7A, THEMIS, IL32, ARID5B, RP11-96O20.4, USP20, FAM162A,
ZSCAN18, ADAM10, ENTPD4, BLTP1, BNIP3P1, TMEM164, SLA, PLEKHA8, HLA-C, MMD, FYB1, VGLL4, KLHL28, RASGRP1, SMARCA2, ARHGEF7, ITM2A, WSB1, DDX3Y, SDCBP, SESN3, ARRDC3, PPFIA4, ATXN1, RHOH,
BPNT2, NLRP1, UBR5, GPR146, S100A10, KDM7A, B2M, TRAC, REST, ARHGEF12, UBE2W, ITGA6, PPARA, NARF, HK2, UBTD2, IQGAP2, LEPR, ZNF134, TMSB10, FRYL, SLC16A3, EPHA3, RNF139, TSPAN7,
LGMN, SLFN5, BHLHE40, PBXIP1, MKNK2, ST8SIA4, P4HA1, SAMD8, PREX2, AFF3, ARL4C, STC1, SDK2, HBP1, TAOK1, ZNF84, LMBR1L, FAM110C, EGR1, ALDH1A2, ARB2A, YPEL5, NRN1, WDR26, AREL1,
CDKN1B, RLF, HIPK3, ATP6V0E1, ALDOC, NRBP1, TET1, BRD1, TP53INP1, UBE2H, BNIP3, SYNRG, FAM117B, ARL5B, KDM5B, ZNF217, RIC1, FZD3, LBH, PPP1R3B, ANKRD50, RRAGD, SUN2, DICER1, SLC5A3,
INSIG2, SUCO, ATAD2B, FLNB, CD69, TOX2, N4BP2L1, BRWD3, CCR2, YES1, PRCP, ZFP36L2, IFIT2, RORB, AKR1C3, PSD4, AL513122.2, ZKSCAN1, SLC2A3, TRAV8-2, IPMK, PIK3R3, FOXB1, TRANK1, BNIP3L,
DDAH2, RCOR2, MBD5, ZNF175, SOX4, RORA, STAT5A, CDK19, CHMP1B, KLHL24, GRK3, ABHD2, HK1, SBK1, DDIT4, STX6, PGM2L1, NCOA3, BACH2, ZBTB10, BEND5, EEIG1, RNF19A, GABARAPL1, PTPRK,
ENO1, MEAK7, ARLN, RASSF2, CCDC107, TNS3, RESF1, JAM3, ZMAT3, EPAS1, RAB8B, TBC1D4, ABTB2, KDM4B, EGLN3, ADM, SECISBP2L, HLA-A, LIG4, FGFBP2, ZNF91, ATP2B4, TMEM167B, SLC4A7, POLG

Down-regulated or lower (250):
IPO4, ASS1, PYCR1, MCM4, EIF4EBP1, JAKMIP1, RGPD1, CD1C, HSP90AB1, HES4, TONSL, COLGALT1, PLEK, ARHGEF10, KHSRP, NOP56, ME2, AHCY, TWF2, EIF2S1, CCDC167, CDC45, NUDT21, CBX1, SLC39A14,
SLC3A2, NT5DC3, CEBPB, CBS, TRIP13, FDFT1, UHRF1, TFDP1, H2AC4, TCOF1, ELAC2, PLXND1, TRIB3, IL7R, TXNDC5, TYRO3, SEC23B, PHGDH, DDX56, MTHFD1L, GNG4, NRSN1, DNMT1, H4C9, CDC6,
PRR13, PTPN3, LZTFL1, C1QBP, FARSA, POLA2, MLX, PRDX4, GNL3, H2BC13, H2BC12, BRI3BP, MYO7B, RAET1E, SUCLG2, MCM3, ACLY, SLC29A1, SFXN2, CD55, SHQ1, LSS, SLC7A1, NTRK3, UBAC1,
GALNT12, AASDHPPT, RGPD2, MYC, IFRD2, SAAL1, EBNA1BP2, AL049829.1, TMEM231, NSDHL, DDX39A, EEF1E1, JDP2, DUT, CENPM, MMAB, RCCD1, SRM, DNAJC9, CENPS, GIMAP5, ANXA1, BOP1, FKBP5, SHMT2,
RANBP1, NOP14, SMC1B, ATF4, CABLES2, SPNS3, SH3TC1, HMGCS1, H2AC7, H2BC12L, MYBBP1A, MVK, NME1, FKBP4, AARD, CLSPN, ITGB1P1, LETM1, PSAT1, ACTL6A, HSD17B7, PPP5C, RPF2, MZB1, RAB37,
EBP, EFEMP1, SQLE, NME2, DNTT, ACAT2, H2AC13, DHFR, CR2, TIPIN, DTX1, PPAN, ANXA3, TNFRSF4, MCM10, NOLC1, P2RX7, H2AC16, PCK2, HSPA8, MCM7, POLR1B, NEIL2, NOC2L, H4C15,
HSF1, E2F2, RHOU, H2AC25, LBHD1, SRPK1, TNFRSF8, GEMIN2, H2AC8, HMBS, HSPH1, TREML2, CDC25A, RRN3, H3C12, DKC1, GP1BB, DHCR7, ATF5, TMEM97, E2F8, ASNS, FASN, YARS1, CD1B,
EIF3B, DBNDD2, TTLL12, H3C10, XBP1, AIMP2, PFAS, TEAD4, CD1A, GTF3A, TTF2, FDPS, RAP1GAP2, MRPL37, CMAHP, MCM6, QPRT, XPOT, NDC1, PNPO, GALNT14, TSC22D3, HSPA9, H2BC14, GFUS,
PPIF, PARP2, SLC7A5, LYAR, MTHFD2, FEM1A, HCK, ANTKMT, H2BC10, H2BC11, PPT1, PAICS, CD1E, MND1, PDF, CTNNAL1, PSMG1, GGA2, MRPL46, EXOSC2, IARS1, PA2G4, CDC123, PDSS1, CCNI2,
RAG2, GART, EXOSC5, SFXN4, AARS1, CTSG, MVD, LINC03040, ERI3, DDX21, CST7, RRP12, BCAT1, NUDT8, DAB2IP, ENDOD1, H2BC6, DYNC2I2, MSH5, CSE1L, MRPS27, IPO5, MFAP4, H2BC8, MRTO4
